Organism: Homo sapiens
Source: Harmonizome dataset LINCS L1000 CMAP Signatures of Differentially Expressed Genes for Small Molecules
Set type: small molecule perturbation
Association: gene-small molecule associations by differential expression of gene following small molecule perturbation
Measurement: gene expression by L1000 assay

Increased expression (33):
- HPGD (15-hydroxyprostaglandin dehydrogenase)
- MMP9 (matrix metallopeptidase 9)
- GUSBP11 (GUSB pseudogene 11)
- TNFSF10 (TNF superfamily member 10)
- MMP12 (matrix metallopeptidase 12)
- AMD1 (adenosylmethionine decarboxylase 1)
- S100A7 (S100 calcium binding protein A7)
- CXCL10 (C-X-C motif chemokine ligand 10)
- EGFR (epidermal growth factor receptor)
- TACSTD2 (tumor associated calcium signal transducer 2)
- PDZK1IP1 (PDZK1 interacting protein 1)
- GJA1 (gap junction protein alpha 1)
- PI3 (peptidase inhibitor 3)
- RPS6KA1 (ribosomal protein S6 kinase A1)
- NKX3-1 (NK3 homeobox 1)
- CREG1 (cellular repressor of E1A stimulated genes 1)
- CA2 (carbonic anhydrase 2)
- SFN (stratifin)
- MMP7 (matrix metallopeptidase 7)
- WNT5A (Wnt family member 5A)
- TKT (transketolase)
- KRT6A (keratin 6A)
- KRT6B (keratin 6B)
- 1060P11.3
- KRT16 (keratin 16)
- DUSP6 (dual specificity phosphatase 6)
- SLC11A2 (solute carrier family 11 member 2)
- TBC1D4 (TBC1 domain family member 4)
- PHLDA2 (pleckstrin homology like domain family A member 2)
- CSTA (cystatin A)
- CXCL11 (C-X-C motif chemokine ligand 11)
- POU2AF1 (POU class 2 homeobox associating factor 1)
- COCH (cochlin)

Decreased expression (15):
- ABAT (4-aminobutyrate aminotransferase)
- ADD3 (adducin 3)
- CCND2 (cyclin D2)
- CD93 (CD93 molecule)
- DHRS2 (dehydrogenase/reductase 2)
- DOK5 (docking protein 5)
- FOLR1 (folate receptor alpha)
- NR4A2 (nuclear receptor subfamily 4 group A member 2)
- PTGIS (prostaglandin I2 synthase)
- PTGS2 (prostaglandin-endoperoxide synthase 2)
- SCG5 (secretogranin V)
- SKAP2 (src kinase associated phosphoprotein 2)
- STK10 (serine/threonine kinase 10)
- THBS1 (thrombospondin 1)
- THBS2 (thrombospondin 2)

Gene list: BRD-K08640787_3-phenyl-6-{4-[3-(trifluoromethyl)phenyl]piperazin-1-yl}pyrimidine-2,4(1H,3H)-dione_PC3_6.0_h_10.0_um
